Gene list: CPC020 MCF7 6H-BRD-A83124583-10.0
Species: Homo sapiens
Database: Enrichr library LINCS L1000 Chem Pert
Set type: genes differentially expressed after treatment with a drug or compound
Resource: https://clue.io/

Up-regulated or higher (119):
- AASS (aminoadipate-semialdehyde synthase)
- ACTG1 (actin gamma 1)
- ADAM10 (ADAM metallopeptidase domain 10)
- ADH5 (alcohol dehydrogenase 5 (class III), chi polypeptide)
- AKAP8L (A-kinase anchoring protein 8 like)
- AKAP9 (A-kinase anchoring protein 9)
- AKR1B1 (aldo-keto reductase family 1 member B)
- ALDOB (aldolase, fructose-bisphosphate B)
- ALX3 (ALX homeobox 3)
- ANKRA2 (ankyrin repeat family A member 2)
- ANKRD12 (ankyrin repeat domain 12)
- APEH (acylaminoacyl-peptide hydrolase)
- APOH (apolipoprotein H)
- ARHGEF3 (Rho guanine nucleotide exchange factor 3)
- ARL6IP1 (ARL6 interacting reticulophagy regulator 1)
- ASAH1 (N-acylsphingosine amidohydrolase 1)
- ASRGL1 (asparaginase and isoaspartyl peptidase 1)
- ATP11A (ATPase phospholipid transporting 11A)
- ATP2B1 (ATPase plasma membrane Ca2+ transporting 1)
- ATP2B3 (ATPase plasma membrane Ca2+ transporting 3)
- ATP6V1E1 (ATPase H+ transporting V1 subunit E1)
- BCLAF1 (BCL2 associated transcription factor 1)
- BSPRY (B-box and SPRY domain containing)
- BTN3A3 (butyrophilin subfamily 3 member A3)
- C11ORF48
- C2CD5 (C2 calcium dependent domain containing 5)
- C5 (complement C5)
- CACNG4 (calcium voltage-gated channel auxiliary subunit gamma 4)
- CACNG5 (calcium voltage-gated channel auxiliary subunit gamma 5)
- CAPRIN1 (cell cycle associated protein 1)
- CCL25 (C-C motif chemokine ligand 25)
- CCND2 (cyclin D2)
- CCR3 (C-C motif chemokine receptor 3)
- CCR9 (C-C motif chemokine receptor 9)
- CD40 (CD40 molecule)
- CD81 (CD81 molecule)
- CDC27 (cell division cycle 27)
- CDHR1 (cadherin related family member 1)
- CEACAM7 (CEA cell adhesion molecule 7)
- CEP104 (centrosomal protein 104)
- CEP68 (centrosomal protein 68)
- CEP72 (centrosomal protein 72)
- CEP76 (centrosomal protein 76)
- CLDN7 (claudin 7)
- CLN3 (CLN3 lysosomal/endosomal transmembrane protein, battenin)
- CLU (clusterin)
- COPZ2 (coat protein complex I subunit zeta 2)
- CRKL (CRK like proto-oncogene, adaptor protein)
- CYLD (CYLD lysine 63 deubiquitinase)
- CYP2J2 (cytochrome P450 family 2 subfamily J member 2)
- DBH (dopamine beta-hydroxylase)
- DDX28 (DEAD-box helicase 28)
- DICER1 (dicer 1, ribonuclease III)
- DPYSL3 (dihydropyrimidinase like 3)
- DR1 (down-regulator of transcription 1)
- EI24 (EI24 autophagy associated transmembrane protein)
- ENSA (endosulfine alpha)
- ENTREP3 (endosomal transmembrane epsin interactor 3)
- EP300 (EP300 lysine acetyltransferase)
- EPOR (erythropoietin receptor)
- ERGIC3 (ERGIC and golgi 3)
- ERLIN1 (ER lipid raft associated 1)
- ESR1 (estrogen receptor 1)
- FAM149B1 (family with sequence similarity 149 member B1)
- FAM153A (family with sequence similarity 153 member A)
- FBXL12 (F-box and leucine rich repeat protein 12)
- FDX1 (ferredoxin 1)
- FGF5 (fibroblast growth factor 5)
- FNBP1 (formin binding protein 1)
- GAS2 (growth arrest specific 2)
- GRIK1 (glutamate ionotropic receptor kainate type subunit 1)
- H2BC4 (H2B clustered histone 4)
- HEBP1 (heme binding protein 1)
- HEMK1 (HemK methyltransferase 1, mitochondrial release factors N(5)-glutamine)
- HLF (HLF transcription factor, PAR bZIP family member)
- HLTF (helicase like transcription factor)
- HNF4G (hepatocyte nuclear factor 4 gamma)
- HNRNPAB (heterogeneous nuclear ribonucleoprotein A/B)
- HSP90B1 (heat shock protein 90 beta family member 1)
- HSPH1 (heat shock protein family H (Hsp110) member 1)
- IGHM (immunoglobulin heavy constant mu)
- JPT2 (Jupiter microtubule associated homolog 2)
- KIAA0485
- KLHL21 (kelch like family member 21)
- KRT12 (keratin 12)
- KXD1 (KxDL motif containing 1)
- LAP3 (leucine aminopeptidase 3)
- LOXL1 (lysyl oxidase like 1)
- MAIP1 (matrix AAA peptidase interacting protein 1)
- MELK (maternal embryonic leucine zipper kinase)
- MIA2 (MIA SH3 domain ER export factor 2)
- MPC2 (mitochondrial pyruvate carrier 2)
- MPIG6B (megakaryocyte and platelet inhibitory receptor G6b)
- MTTP (microsomal triglyceride transfer protein)
- NABP1 (nucleic acid binding protein 1)
- NALF1 (NALCN channel auxiliary factor 1)
- NR0B2 (nuclear receptor subfamily 0 group B member 2)
- NREP (neuronal regeneration related protein)
- PCDH7 (protocadherin 7)
- PKP3 (plakophilin 3)
- POU5F1P4 (POU class 5 homeobox 1 pseudogene 4)
- PPP1CC (protein phosphatase 1 catalytic subunit gamma)
- PTK2B (protein tyrosine kinase 2 beta)
- REEP5 (receptor accessory protein 5)
- REG1CP (regenerating family member 1 gamma, pseudogene)
- REX1BD (required for excision 1-B domain containing)
- RFC2 (replication factor C subunit 2)
- SH3BP5 (SH3 domain binding protein 5)
- SLC19A4P (solute carrier family 19 member 4, pseudogene)
- SLC25A13 (solute carrier family 25 member 13)
- SLC27A3 (solute carrier family 27 member 3)
- SMNDC1 (survival motor neuron domain containing 1)
- STIMATE (STIM activating enhancer)
- SYNGR3 (synaptogyrin 3)
- TCP11L1 (t-complex 11 like 1)
- TMEM258 (transmembrane protein 258)
- UTP14A (UTP14A small subunit processome component)
- VWA7 (von Willebrand factor A domain containing 7)
- ZC3H7B (zinc finger CCCH-type containing 7B)

Down-regulated or lower (71):
- ADAM22 (ADAM metallopeptidase domain 22)
- ADAMTS7 (ADAM metallopeptidase with thrombospondin type 1 motif 7)
- AFM (afamin)
- AIF1 (allograft inflammatory factor 1)
- ALDH3B1 (aldehyde dehydrogenase 3 family member B1)
- ANK2 (ankyrin 2)
- APRT (adenine phosphoribosyltransferase)
- ASGR1 (asialoglycoprotein receptor 1)
- ATP2A3 (ATPase sarcoplasmic/endoplasmic reticulum Ca2+ transporting 3)
- BIN3-IT1 (BIN3 intronic transcript 1)
- BLNK (B cell linker)
- BLOC1S1 (biogenesis of lysosomal organelles complex 1 subunit 1)
- CALM1 (calmodulin 1)
- CAPNS1 (calpain small subunit 1)
- CAPRIN1 (cell cycle associated protein 1)
- CASP10 (caspase 10)
- CCDC33 (coiled-coil domain containing 33)
- CCDC40 (coiled-coil domain 40 molecular ruler complex subunit)
- CD320 (CD320 molecule)
- CD63 (CD63 molecule)
- CLINT1 (clathrin interactor 1)
- CNTNAP1 (contactin associated protein 1)
- COCH (cochlin)
- COPB2 (coat protein complex I subunit beta 2)
- COPS7B (COP9 signalosome subunit 7B)
- COPS8 (COP9 signalosome subunit 8)
- CPNE6 (copine 6)
- CPOX (coproporphyrinogen oxidase)
- CSGALNACT2 (chondroitin sulfate N-acetylgalactosaminyltransferase 2)
- CTNNA1 (catenin alpha 1)
- DBP (D-box binding PAR bZIP transcription factor)
- DNAJB1 (DnaJ heat shock protein family (Hsp40) member B1)
- DSP (desmoplakin)
- DUSP7 (dual specificity phosphatase 7)
- DYNC1LI2 (dynein cytoplasmic 1 light intermediate chain 2)
- EBP (EBP cholestenol delta-isomerase)
- ELK4 (ETS transcription factor ELK4)
- ETF1 (eukaryotic translation termination factor 1)
- FERMT2 (FERM domain containing kindlin 2)
- FFAR2 (free fatty acid receptor 2)
- FH (fumarate hydratase)
- FZR1 (fizzy and cell division cycle 20 related 1)
- GFI1B (growth factor independent 1B transcriptional repressor)
- GFPT1 (glutamine--fructose-6-phosphate transaminase 1)
- GNPAT (glyceronephosphate O-acyltransferase)
- HAUS7 (HAUS augmin like complex subunit 7)
- HBS1L (HBS1 like translational GTPase)
- HESX1 (HESX homeobox 1)
- HRH3 (histamine receptor H3)
- JMJD6 (jumonji domain containing 6, arginine demethylase and lysine hydroxylase)
- KAZN (kazrin, periplakin interacting protein)
- LSR (lipolysis stimulated lipoprotein receptor)
- MEAK7 (MTOR associated protein MEAK7)
- MPP3 (MAGUK p55 scaffold protein 3)
- NQO2 (N-ribosyldihydronicotinamide:quinone dehydrogenase 2)
- OXCT1 (3-oxoacid CoA-transferase 1)
- PAIP1 (poly(A) binding protein interacting protein 1)
- PPP2R5B (protein phosphatase 2 regulatory subunit B'beta)
- PRUNE1 (prune exopolyphosphatase 1)
- PSMB10 (proteasome 20S subunit beta 10)
- RETREG2 (reticulophagy regulator family member 2)
- RLBP1 (retinaldehyde binding protein 1)
- SGF29 (SAGA complex associated factor 29)
- SPAG7 (sperm associated antigen 7)
- ST6GAL1 (ST6 beta-galactoside alpha-2,6-sialyltransferase 1)
- STAT5B (signal transducer and activator of transcription 5B)
- SYNE2 (spectrin repeat containing nuclear envelope protein 2)
- YWHAE (tyrosine 3-monooxygenase/tryptophan 5-monooxygenase activation protein epsilon)
- ZC2HC1C (zinc finger C2HC-type containing 1C)
- ZNF451 (zinc finger protein 451)
- ZNF500 (zinc finger protein 500)
